Gene list: Dcs Hmgn1 N1 R848 GSE121607 3
Species: Homo sapiens
Database: Enrichr library RNAseq Automatic GEO Signatures Human
Study: GSE121607
Set type: genes differentially expressed between conditions of a GEO RNA-seq study

Up-regulated or higher (250):
AC013444.1, ACSL1, ADAM17, ADAR, ADORA2A, AKT1S1, APOBEC3A, APOBEC3G, APOL1, APOL2, APOL6, ARL8B, ATF3, B4GALT5, BATF, BATF2, BCL2, BCL3, BID, BTG1, BTG2, BTG3, C17orf58, C1QTNF1, CAMSAP2,
CASP7, CCL2, CCL22, CCL3, CCL3L3, CCL4, CCL4L2, CCL5, CD40, CD83, CFAP46, CFLAR, CHST7, CLCF1, CMPK2, COXFA4L3, CRIM1, CSF2, CSRNP1, CUL1, CXCL10, CXCL2, CXCL3, CYBB, CYP27B1,
DCUN1D3, DDX60, DDX60L, DHX58, DNAAF1, DOT1L, DRAM1, DTX3L, DUSP5, DUSP8, EHD1, EIF2AK2, ELL2, ELOVL7, EPOP, EPSTI1, ETV3L, F3, FAM186B, FFAR2, FGR, FMNL3, FSCN1, FSD1L, FUT4,
G0S2, GBP1, GBP5, GCH1, GCNT4, GJB2, GP1BA, GPD2, GTPBP1, HELZ2, HERC5, HERC6, HESX1, HMGN2P46, ICAM1, IFI35, IFI44, IFI44L, IFI6, IFIH1, IFIT1, IFIT2, IFIT3, IFIT5, IL1A,
IL1B, IL23A, IL36RN, IL4I1, IL6, IL7R, INHBA, IRAK2, IRF1, IRF7, IRF8, IRF9, ISG15, KMO, KYNU, LAMB3, LRRC32, LTA, LYN, MAP3K8, MASTL, MCOLN2, MCTP1, MFSD2A, MREG,
MSANTD3, MSC, MX1, MX2, MYD88, NAMPT, NBN, NCK2, NECTIN2, NEXN, NFKB1, NFKB2, NFKBIA, NFKBIZ, NINJ1, NLRC5, NMI, NT5C3A, OAS1, OAS2, OAS3, OASL, ORAI1, OTUD4, P2RX7,
PARP12, PARP14, PARP9, PATL1, PDCD1, PELI1, PGAP1, PIM2, PIM3, PLAUR, PLEK, PLSCR1, PMAIP1, PML, PNPT1, PSMA6, PTGER4, PTGS2, RAB21, RASGEF1B, RASGRP1, REC8, REL, RELB, RFTN1,
RGS1, RHBDF2, RHOF, RIGI, RIPK2, RNF19A, RSAD2, RTP4, SAMD9, SCARF1, SDC4, SELENOI, SGPP2, SHFL, SLAMF7, SLC1A3, SLC2A6, SLC39A8, SLC43A3, SLC7A11, SLFN5, SMAD3, SNN, SOCS3, SOD2,
SP100, SP110, SP140, SQOR, SRC, SRGAP2, SRGAP2B, SRGAP2C, STAT1, STIMATE, STK26, STX11, TAP1, TBC1D17, TDRD7, TICAM1, TMEM140, TNF, TNFAIP2, TNFAIP3, TNFAIP6, TNFAIP8, TNFRSF18, TNFRSF4, TNFSF10,
TNFSF8, TNFSF9, TNIP1, TOR1B, TRAF1, TRAF4, TRIM21, TRIM22, TRIM25, TRIM31, TRIM5, TRIM56, TRIP10, UBE2L6, UPB1, USP12, USP18, WTAP, XAF1, ZC3H12A, ZC3H12C, ZC3HAV1, ZMIZ2, ZNFX1, ZSWIM4

Down-regulated or lower (250):
CDCA7L, EHMT2, OSBPL11, RMND5A, TMTC4, YPEL2, MCM3, MRPL34, PDK2, C10orf105, KLHDC3, ADH5, SLC27A1, TK2, STK32C, KATNB1, NCAPH, MSH2, PAQR4, MIEF2, APBB1IP, NATD1, VSIR, CTB-50L17.10, SLC24A4,
INPP4A, MTAP, FLI1, ADORA3, HMGB2, CHN2, RNF44, PIK3IP1, PLAU, ZBTB47, ALDH9A1, FRAT1, DIS3L, REEP4, HIRIP3, ZYG11B, ADAMTS5, RPA1, PDK4, DBP, SMARCA2, MTCL1, LRRC25, TMT1A, OPRL1,
AC013264.1, KAT6B, FOXRED2, IRS2, GDPD1, MANBA, ULK1, FCHO1, MAP2K5, APPL2, BORCS6, DEF6, MYO18A, BBS2, NMNAT3, XYLT2, CCDC112, TYSND1, MOSPD1, MBNL2, RAB3D, MRTFB, VSIG10, PEAK3, KIF22,
ZNF589, PLCB2, ALAD, MAP3K3, RACGAP1, PARP1, THYN1, NFATC3, SCAI, SLC46A1, IDH1, WAS, TMEM236, DSC2, TFAP4, ATAD2, ZNF652, COMMD8, ZBED3, PEX5, TLR6, CC2D1A, MIPEP, MIS18BP1, NR2F6,
RAP2A, TRIM8, SCAP, NCAPD3, LRRC45, CAMK2G, BTBD8, DOK2, MARVELD1, CCDC28A, RGS14, BRD8, TMEM45B, HSPBAP1, DGKZ, PDHB, SLC12A9, TOP1MT, PHETA1, FES, PPP2R5D, SNX30, PRKACB, NUDT6, NCKAP5L,
HLTF, FAM50B, FBXL20, B3GLCT, TOX, SNX18, SSH3, CPOX, PDLIM2, MCM4, CHST14, RGS18, GDE1, ZNF768, IL16, KLHDC8B, CTDSPL, HDAC3, TSHZ1, ARL3, B4GAT1, RBL1, ZSCAN2, RNF125, MARCHF8,
OSBPL7, WDR6, ZBTB12, FZD2, IVD, USP20, TTC8, TBC1D14, CASP2, CEP250, CD33, NFE2, RETREG2, ATOSA, POLR3GL, SMC2, DYRK2, TAF6L, SLC25A38, TRBV26OR9-2, TGFBR2, ZFTRAF1, TTC7A, KLC4, ZBTB14,
ORAI3, WDR81, YPEL3, FRAT2, MTFMT, MYO1F, INSR, LZTS2, GLT8D1, RTL5, ZMYM3, RNF103-CHMP3, TRAM2, FAM53B, CNNM3, TBL1XR1, IRAG2, ZNF641, UAP1L1, POLD1, GIT1, TPRG1L, WNT5B, TWF2, SH3BP4,
SNAPC2, CCDC106, RSAD1, FAM78A, ZNF362, LINGO3, COQ8A, PSIP1, PALD1, ASB13, SPINT1, MCM6, LZTFL1, CKAP2, TIPE2, ZHX3, PAQR7, CPPED1, GPD1L, SLC39A10, TRERF1, NOA1, RCAN3, RPP25, PTGFRN,
ABHD15, SPSB3, CEP120, MXD4, PPM1L, AMDHD2, MAF, MYCL, CLIP2, CHEK2, TACC3, DAAM1, PTPN18, ABHD8, SLC45A4, GLCE, VCL, ITGB5, GFRA2, TMEM86A, LRFN4, PCMTD2, UNC5B, PRR12, ZNF491
